Set: SLFN12
Species: Homo sapiens
Database: Harmonizome dataset CM4AI KOLF21J CRISPRi Gene Perturbation Atlas
Description: schlafen family member 12.  (NCBI Entrez Gene Database, 55106)
Set type: gene perturbation
Association: gene-gene perturbation associations by differential expression of gene A following perturbation of gene B
Measurement: gene expression by RNA-seq

Increased expression (260):
ABCC3 SLC7A9 GMPR MTMR11 RBM44 SAMD15 ASB17 PCP4L1 ZCCHC18 LCP1 NPPC EFHB CLC LCT SLC5A4 TNFSF13B SPMIP2 ANKRD63 IL4 ZFP57 SLC26A7 ZNF471 SPACDR PLK5 GSG1
MRO ZNF441 PRRT1B ANKRD33B MAP3K7CL SPOCK2 MEIKIN SLC23A1 COLEC10 KCNE1 ZNF491 RNF17 AKAP14 CHRND CD68 HYPK CHADL TXLNB SYCE3 BRINP2 C6orf58 HORMAD2 NOD2 CABLES1 ADTRP
LRG1 SH2D7 UCP3 CSTL1 CCNB3 UNC13C TUBB1 IL22RA1 SLC25A45 C11orf87 UGT1A8 ADAD2 PCDHB7 FLI1 CYB561D1 KCNJ1 SYCP2 GNG5B TMOD4 GBP3 KY UNC93A CXCL13 MLN SLC2A2
MEOX2 MASP2 WDR64 SFTPA2 VSIR C20orf204 CFAP299 FNDC11 CPLANE2 BNIP5 MINAR2 SPACA9 TENT5C DEPP1 H3-5 FCMR ZC3H11C NPNT CD48 TLE6 WDR38 PTPRQ PCDHA6 PCDHA2 ZNF436
ELAVL4 SLC22A10 NHLRC4 TPTE OR52E4 LY6H ABO MOV10L1 LRRC70 PTH SAA1 PRR4 C1QTNF9 APOBEC4 SLC22A14 IL2RB DAND5 DGCR6 LCN9 FAM163A C16orf78 HUS1B RABAC1 CRHR1 AGXT2
EVPLL PRR23A SERPINA2 C11orf91 TNF C19orf84 AMER2 CEACAM16 GNG8 GABRD PMP2 G0S2 IL17REL ARHGAP20 ZNF703 EXTL1 VWA3A LYL1 TPPP3 ACSBG2 SIGLEC11 SIGLEC15 ZIM2 NCR3 RAB27B
NKX6-3 TSPAN19 SERPINB3 SYT5 COL9A2 CTXN2 TEKT5 PPP1R14D SLC22A24 P2RX6 KLK15 PCDHA13 TTC16 IGF1 KLK6 UTS2R UTS2B LRRC24 PIK3C2G MST1 MYO16 SLC51B SULT6B1 CLCNKB CPLX3
LOXL4 CHRDL2 HLA-DPA1 CHRNB3 VPS37D MAGEA12 MMP12 IFITM10 ATP6V0D2 ST18 CACNA2D4 LOC105378220 GLT6D1 SLC22A7 HES2 IL18R1 ATOH1 CCDC83 CORO6 OR11G2 AMH TPRX1 TNS2 LCP2 AREG
TRPM1 DBH ACAN RBMX2 SCN3B HCST ARG1 HSBP1L1 FLT3LG NEK11 PYDC1 KCNJ14 MGST1 CDK5 USP53 RPS13 HK2 MLST8 FAU HEXD SARAF NDUFB9 CCT8 SSR2 RCHY1
HCK RUSC1 MCOLN3 EEF1B2 MIDEAS ZMYND8 TRIM33 RALA FBXO22 LYPD6 SELENOO PPP3R1 RPL13A MAK16 IRF2 LPCAT1 PRKD3 P2RY1 VDAC3 PARP11 PPP2R1A PPTC7 TMEM161A TNFRSF1A SEC11A
PTPN5 CASTOR2 ARL5A YIPF2 PALS2 FDX2 TMEM106C DAPK1 GRK5 FAAH2

Decreased expression (118):
IL17RC, MAP2K5-DT, CTRL, RHOV, SPAM1, NPIPB15, FNDC1, SLC5A8, GRHL3, RGPD2, ANKRD31, AK9, NLRP1, TMEM81, MYOZ1, RSPH1, NDUFAF5, NPIPA2, ERAL1, ZNF691, CPA2, SDR16C5, PLCD4, ARHGAP30, SLA,
MEPE, TNFRSF19, RNASE4, CEL, C5orf58, IL18, SLC49A3, MUC16, MAP10, FYB2, NIPSNAP3A, TMC1, CHMP6, KLK10, TAF6L, NEURL1, TYMP, CPXM1, CBX4, RXRA, KDM3A, TCERG1, GPR162, KCTD21, FOCAD,
POLR3F, ADORA1, MADCAM1, KLK13, VPS16, ALDH1L2, SMIM3, MED14, PFDN4, BCDIN3D, USP4, XYLT1, TENM4, RGPD5, STKLD1, DUSP19, CEND1, GATB, NOMO1, TMEM69, ALG10, FERMT2, LRATD2, ZFAND3, ZNF114,
DNAAF5, FAM149B1, TARBP1, ZPR1, FAM32A, MEAK7, RPL37, CLSPN, MRPL58, ZNF354C, PALLD, TRAF7, ZNF680, STK32A, CA13, ST6GAL2, GCNT2, PODXL, SCN8A, SLC38A5, FUNDC2, THRA, AMACR, TNKS, HHLA1,
DYRK1B, RGS5, ANKRD29, RNF185, ZNF460, VWCE, DDX56, CDC5L, ZDHHC15, STUB1, RNF146, PTPRU, ARHGEF18, PALM2AKAP2, TCEA1, XRN2, YPEL3, PHF21B
